CPC014 A549 6H-v4877-10.0
Homo sapiens, Enrichr library LINCS L1000 Chem Pert

Set type: genes differentially expressed after treatment with a drug or compound
Resource: https://clue.io/

Up-regulated or higher (169):
NOP14-AS1, HOMER2, HS2ST1, LMO4, ABCF2, ACKR4, FAM149B1, DSG2, PCK2, SLC35A1, GTF3C5, DDX28, GRM5, LAP3, EIF4EBP2, FMO2, PRKAR1B, TRIB3, PSMD9, PRR7, ECH1, DYRK1B, ATP11A, C6orf62, GZMA,
ADO, DSTN, AURKA, ANXA4, LOXL3, ATP2C1, NABP1, APMAP, SPR, HNRNPAB, HOXD1, ITGA4, EZH2, PRCP, KIF2C, BTD, NOS3, HDAC6, CLN8, ARHGAP35, CBX3, SH3BP5, CA4, LARP4, CPS1,
CAPN10, XBP1, ATXN10, HFE, PKP3, PHKB, ATPAF2, ALDH7A1, HCG4B, CACNG5, DGKA, BCLAF1, CLDN7, ANGPTL2, DSN1, CREB1, ALX3, BAP1, JPT2, TLCD3A, EDEM3, XPNPEP1, TRIM13, PSIP1, FBXL12,
MAMLD1, CXCR4, ATP1A1, COPZ2, UTP14A, SRSF11, UBQLN2, APC, TAF4, AMDHD2, HTATSF1, AKR1B1, CENPF, REX1BD, EMC7, AQP1, CHD7, CCND2, FZD8, UGCG, APOL2, EGF, DNAAF2, ACO2, ART1,
IGSF9B, ADSL, EI24, CSTF2T, CACNG4, DR1, PPP1R17, CXCR3, POLR1C, FGF6, LINC00597, PAN2, HSF1, CEP85, PTPRF, RNF167, KCNK1, CD59, CCR9, CHD8, ATP2B1, ADAMTS7, ASPA, ARHGAP33, C11orf71,
PWP1, DLAT, ASAP3, CCDC59, IL13RA1, ARID5B, ADRA2B, FZD3, MPC2, IMPG1, FRY, LSM14A, HNF4G, KIF20A, NPC1, TMCO1, HLA-C, FAIM, EN1, GYPA, CSNK2A1, CERS4, ADRA2A, EPB41L2, FGF5,
REG1CP, ITGA6, CCL25, CKB, CD44, ANKRD10, KSR1, SYK, ATP2B3, TAF1A, DRD1, CDADC1, GPR107, TCF3, CARMIL1, IFNA2, ABCA5, GRIN2A, CALU

Down-regulated or lower (107):
- ABCF3 (ATP binding cassette subfamily F member 3)
- ABHD6 (abhydrolase domain containing 6, acylglycerol lipase)
- ACAA1 (acetyl-CoA acyltransferase 1)
- ACTL7A (actin like 7A)
- ACTR5 (actin related protein 5)
- AGGF1 (angiogenic factor with G-patch and FHA domains 1)
- AGPAT2 (1-acylglycerol-3-phosphate O-acyltransferase 2)
- ALDH9A1 (aldehyde dehydrogenase 9 family member A1)
- ALDOA (aldolase, fructose-bisphosphate A)
- ARFGEF1 (ARF guanine nucleotide exchange factor 1)
- ARPC2 (actin related protein 2/3 complex subunit 2)
- ASS1 (argininosuccinate synthase 1)
- ATP6V0A1 (ATPase H+ transporting V0 subunit a1)
- ATP8B2 (ATPase phospholipid transporting 8B2)
- ATRN (attractin)
- B3GALT1 (beta-1,3-galactosyltransferase 1)
- BABAM2 (BRISC and BRCA1 A complex member 2)
- C2orf68 (chromosome 2 open reading frame 68)
- C5 (complement C5)
- CALCRL (calcitonin receptor like receptor)
- CAMK2B (calcium/calmodulin dependent protein kinase II beta)
- CASP3 (caspase 3)
- CD40 (CD40 molecule)
- CD68 (CD68 molecule)
- CD86 (CD86 molecule)
- CEP97 (centrosomal protein 97)
- CHST3 (carbohydrate sulfotransferase 3)
- CIZ1 (CDKN1A interacting zinc finger protein 1)
- CLEC1B (C-type lectin domain family 1 member B)
- CLEC2B (C-type lectin domain family 2 member B)
- CLTA (clathrin light chain A)
- CNOT4 (CCR4-NOT transcription complex subunit 4)
- COPB2 (coat protein complex I subunit beta 2)
- CRISP3 (cysteine rich secretory protein 3)
- CRK (CRK proto-oncogene, adaptor protein)
- CRTC3 (CREB regulated transcription coactivator 3)
- CRY2 (cryptochrome circadian regulator 2)
- CRYBB1 (crystallin beta B1)
- CUL3 (cullin 3)
- CWH43 (cell wall biogenesis 43 C-terminal homolog)
- CYB561D2 (cytochrome b561 family member D2)
- DBR1 (debranching RNA lariats 1)
- DCK (deoxycytidine kinase)
- DICER1 (dicer 1, ribonuclease III)
- DMD (dystrophin)
- DRP2 (dystrophin related protein 2)
- DTL (denticleless E3 ubiquitin protein ligase adapter)
- EED (embryonic ectoderm development)
- EPS8L2 (EPS8 signaling adaptor L2)
- ERAL1 (Era like 12S mitochondrial rRNA chaperone 1)
- ERC2 (ELKS/RAB6-interacting/CAST family member 2)
- ESR1 (estrogen receptor 1)
- EZR (ezrin)
- FAM135A (family with sequence similarity 135 member A)
- FANCE (FA complementation group E)
- FXYD7 (FXYD domain containing ion transport regulator 7)
- FYN (FYN proto-oncogene, Src family tyrosine kinase)
- FZD7 (frizzled class receptor 7)
- GFRA3 (GDNF family receptor alpha 3)
- GNAQ (G protein subunit alpha q)
- GZMK (granzyme K)
- HEBP1 (heme binding protein 1)
- HLF (HLF transcription factor, PAR bZIP family member)
- HLTF (helicase like transcription factor)
- HS6ST1 (heparan sulfate 6-O-sulfotransferase 1)
- HSPH1 (heat shock protein family H (Hsp110) member 1)
- ID2 (inhibitor of DNA binding 2)
- IDUA (alpha-L-iduronidase)
- IL17RC (interleukin 17 receptor C)
- IL21R (interleukin 21 receptor)
- IQSEC3 (IQ motif and Sec7 domain ArfGEF 3)
- ITCH (itchy E3 ubiquitin protein ligase)
- KANSL1L (KAT8 regulatory NSL complex subunit 1 like)
- KCNJ12 (potassium inwardly rectifying channel subfamily J member 12)
- KNL1 (kinetochore scaffold 1)
- MACF1 (microtubule actin crosslinking factor 1)
- NGRN (neugrin, neurite outgrowth associated)
- NOSIP (nitric oxide synthase interacting protein)
- PIK3R4 (phosphoinositide-3-kinase regulatory subunit 4)
- PLXNA1 (plexin A1)
- PMAIP1 (phorbol-12-myristate-13-acetate-induced protein 1)
- PPFIBP1 (PPFIB scaffold protein 1)
- PTK2B (protein tyrosine kinase 2 beta)
- RETREG1 (reticulophagy regulator 1)
- RETREG2 (reticulophagy regulator family member 2)
- RFPL2 (ret finger protein like 2)
- RFX1 (regulatory factor X1)
- RFX5 (regulatory factor X5)
- RPL18 (ribosomal protein L18)
- RPL39L (ribosomal protein L39 like)
- SBSPON (somatomedin B and thrombospondin type 1 domain containing)
- SGF29 (SAGA complex associated factor 29)
- SIKE1 (suppressor of IKBKE 1)
- SLC22A1 (solute carrier family 22 member 1)
- SPINK2 (serine peptidase inhibitor Kazal type 2)
- SSTR3 (somatostatin receptor 3)
- TALDO1 (transaldolase 1)
- TANC2 (tetratricopeptide repeat, ankyrin repeat and coiled-coil containing 2)
- THRA (thyroid hormone receptor alpha)
- TMEM258 (transmembrane protein 258)
- TRIM2 (tripartite motif containing 2)
- VCAN (versican)
- ZNF839 (zinc finger protein 839)
- ZNF93 (zinc finger protein 93)
- ZNRF4 (zinc and ring finger 4)
- ZP2 (zona pellucida glycoprotein 2)
- ZRSR2 (zinc finger CCCH-type, RNA binding motif and serine/arginine rich 2)
